# Genes Down-Regulated In STHdhQ7/Q7 Vs STHdhQ111/Q111 Cells In Normal Conditions GSE38001

Organism: Homo sapiens
Source: Enrichr library HDSigDB Human 2021
Set type: gene signatures collected for Huntington's disease research
Resource: https://www.hdinhd.org/

Genes (1307):
AATF, ABAT, ABCD2, ACAD9, ACOT1, ACOT2, ACOT6, ACOX2, ACP6, ACSBG1, ACSL5, ACSL6, ACTA2, ADAM12, ADAM15, ADAM22, ADAMTS12, ADAMTS9, ADAMTSL1, ADAMTSL3, ADD2, ADGRA2, ADGRG1, ADM2, ADORA1,
ADORA2A, ADRB3, ADSS1, AEN, AFAP1L2, AFG2A, AGO3, AGPAT5, AGRN, AHNAK, AIF1, AIG1, AKAP6, AKR1C1, AKR1C2, AKR1C3, AKR1C4, ALCAM, ALDH1A1, ALDH1A3, ALDH1L2, ALDH3A1, ALOX15, AMIGO2, ANG,
ANGPTL2, ANGPTL7, ANK1, ANK3, ANKH, ANKRD29, ANKRD6, ANKRD66, ANKS1B, ANXA8, ANXA8L1, AOX1, AP1S2, AP4S1, APOA1, APOBEC1, AQP1, AQP5, AR, AREG, ARFGEF3, ARHGAP21, ARHGAP24, ARHGAP6, ARHGEF9,
ARID4A, ARL4A, ARL6IP1, ARMCX4, ARNT2, ART3, ARTN, ASAP2, ASGR1, ASIC1, ASNS, ASPA, ASPNAT, ASRGL1, ASXL3, ATL2, ATP10D, ATP5MC1, ATP6V0E2, ATP6V1H, ATP8A1, AUTS2, AZI2, B3GALT1, B3GNT5,
B4GALNT2, BACE1, BACE2, BAMBI, BCHE, BCL2, BCL6B, BDKRB2, BEX1, BEX2, BEX4, BHLHE22, BHLHE41, BICD1, BIK, BMP2, BMP2K, BMP6, BMP8A, BMP8B, BMPER, BOC, BOK, BOLA2, BOLA2B,
BORA, BPGM, BRI3BP, BST1, BTC, C1QL1, C1QTNF5, C8orf44-SGK3, CA11, CA2, CA5B, CACHD1, CACNA2D1, CACNG8, CADM1, CAMK2B, CAMK2D, CAMK2N1, CAMK4, CAMKV, CAP2, CARNS1, CASQ1, CAVIN3, CBLN1,
CCDC122, CCDC141, CCDC149, CCDC158, CCDC166, CCDC30, CCDC47, CCDC80, CCDC88B, CCDC88C, CCL20, CCL27, CCL28, CCND1, CCND2, CCSER2, CCT3, CD109, CD200, CD24, CD276, CD2AP, CD34, CD40, CD44,
CD53, CD83, CDC26, CDC42EP3, CDC50B, CDCA7L, CDH1, CDH2, CDH26, CDK17, CDK3, CDK6, CDKN1A, CDS1, CDX2, CEBPZ, CELSR2, CEND1, CERS4, CES1, CES1P1, CES2, CFAP69, CFTR, CHCHD10,
CHCHD7, CHD1, CHD7, CHIC1, CHMP4C, CHN1, CHODL, CHRDL1, CHRNA5, CHST1, CHST2, CHST7, CIART, CIB2, CINP, CISD1, CKAP2, CKB, CLCN3, CLDN1, CLDN12, CLDN23, CLDN3, CLDN9, CLEC11A,
CLIC5, CLU, CMBL, CMSS1, CNKSR1, CNN3, CNR1, CNRIP1, CNTF, CNTNAP4, COBL, COL11A1, COL12A1, COL18A1, COL4A1, COL4A3, COL4A4, COL4A6, COL8A1, COMMD9, COQ5, CORO1A, COTL1, COX6B2, COX7A1,
COX7A2L, CP, CPEB1, CPEB2, CRABP1, CRACR2B, CREB3L4, CRELD1, CRIP2, CRPPA, CRYAB, CRYBA4, CRYBG2, CSDC2, CSF1, CSF2, CSF2RA, CSPG4, CST6, CTH, CTNNAL1, CTNNBIP1, CTSF, CTSW, CTXND1,
CUL3, CX3CL1, CXCL12, CXCL14, CXCL5, CXCL6, CXCR4, CXCR6, CYB5R1, CYFIP2, CYP1A1, CYP26A1, CYP2D6, CYP2D7, CYP2J2, CYP4B1, CYRIA, CYSTM1, DAAM1, DAB2, DACT1, DAPK2, DBNDD1, DCHS1, DCLK2,
DDIT4, DDX43, DEFB1, DENND5B, DGKD, DIAPH1, DIPK2A, DIXDC1, DKK2, DLX3, DMRT3, DMRTA1, DMRTA2, DNAAF2, DNAH11, DNAJC22, DNAJC27, DNER, DOC2B, DOCK3, DOCK8, DOK7, DPY19L1, DPY30, DPYSL3,
DPYSL5, DRC5, DRP2, DTD2, DTNA, DUSP15, DUSP18, DUSP4, DUSP6, DYNAP, DYNLT1, E2F2, E2F6, EBF4, EBNA1BP2, ECRG4, EDARADD, EDIL3, EDN1, EFCAB12, EGLN3, EIF1AD, EIF2S1, EIF2S3, EIF2S3B,
EIF5B, ELAVL2, ELMOD1, ELOC, ELOVL4, ELP1, EMID1, EML5, EMP2, ENDOD1, ENKUR, ENO3, ENTPD1, ENTPD2, EOMES, EPB41L4A, EPB41L4B, EPHA2, EPHA3, EPHA4, EPHX1, EPHX2, ERC2, ERCC1, ERLIN1,
ESD, ESX1, ETV1, ETV4, ETV5, EXO5, EXT1, EZR, F2RL2, FABP7, FAIM2, FAM110C, FAM117B, FAM151B, FAM171A1, FAM181B, FAM185A, FAM20C, FAM217B, FAM241B, FAM81A, FARSB, FASTKD2, FBF1, FBXO16,
FBXO2, FBXO5, FBXW10, FBXW10B, FBXW7, FENDRR, FEZ1, FGF10, FGF13, FGF19, FGF5, FGFBP3, FGL2, FHDC1, FHL1, FIBIN, FJX1, FKBP11, FLRT3, FLT1, FLT4, FLYWCH2, FMNL1, FMO1, FMOD,
FNDC1, FOCAD, FOLR1, FOSL1, FOXF1, FOXL2, FOXRED2, FOXS1, FRAS1, FRYL, FTSJ3, FUT4, FUT8, FXYD1, FXYD5, FXYD6, FXYD6P3, FZD3, FZD5, G6PC3, GAB2, GAB4, GABBR1, GAL3ST4, GALNT15,
GALR2, GAP43, GAREM1, GAS5, GAS6, GATA3, GCH1, GCNT3, GDPD2, GEMIN5, GFM1, GFOD1, GFRA1, GIPC2, GJA5, GJB4, GLDC, GLI2, GLRB, GNG11, GOLT1B, GOT1, GPATCH4, GPC6, GPD1,
GPER1, GPHN, GPM6B, GPR149, GPR25, GPR85, GPRIN3, GPT2, GRB14, GREB1, GREM1, GRHL1, GRIK5, GRK5, GSAP, GSPT2, GSTA1, GSTA2, GSTA3, GSTA5, GSTK1, GSTM2, H2BC5, HACD1, HAPLN4,
HAS2, HBEGF, HCK, HCN3, HCRTR1, HDAC11, HDAC9, HEATR1, HECW2, HEY1, HGH1, HHEX, HHIP, HK2, HM13, HMGA1, HMGA2, HMGN3, HNRNPLL, HOOK1, HOXA11, HOXB13, HOXC10, HOXC13, HOXC5,
HOXC8, HPCAL1, HR, HRH1, HS2ST1, HS3ST3A1, HS3ST3B1, HS6ST1, HSD11B1, HSPA13, HSPB1, HSPB6, HSPD1, HTT, HUNK, ID1, ID4, IFITM10, IGF1, IGFBP7, IGIP, IKBIP, IL12RB2, IL16, IL18RAP,
IL1RAP, IL33, IL4R, IL7, ILDR2, IMP4, INAVA, INHBA, INHBB, INPP5D, INSM1, INTS1, INTS6, IPMK, IPO5, IPO7, IQCJ-SCHIP1, IQGAP2, IRS2, ISM1, ISYNA1, ITGA3, ITGA4, ITGA6, ITGA7,
ITGAV, ITGB8, ITPK1, ITPR1, ITPR2, ITPRID2, IVNS1ABP, JAKMIP3, JAM2, JUN, KATNBL1, KCNF1, KCNIP1, KCNK10, KCNK3, KCNMB4, KCNQ5, KCTD15, KHDRBS3, KHK, KIAA0040, KIF23, KIF26B, KIF5C, KLF15,
KLF3, KLF4, KLF9, KLHDC8A, KLHL13, KLHL29, KLRG2, KRT19, KRT20, L1CAM, LAD1, LAMA2, LAMA5, LAMP3, LARS2, LBH, LCK, LCORL, LEF1, LEMD1, LEPR, LGALS2, LGALSL, LGI3, LHFPL4,
LHFPL6, LHX1, LHX2, LHX8, LHX9, LIG3, LINGO3, LLGL2, LMAN1L, LMO1, LMO4, LONP1, LONRF3, LPAR1, LRATD1, LRATD2, LRBA, LRP2, LRP8, LRPPRC, LRRC75B, LRRFIP1, LRTOMT, LSM12, LTBP4,
LURAP1L, LXN, LYN, LYPD6, LZTFL1, MAB21L3, MACIR, MAGEH1, MAGOHB, MAL, MAN1A1, MAP1B, MAP2K3, MAP3K6, MAP7, MAPK13, MAPKAPK3, MATR3, MAX, MBNL1, MCAM, MCCC1, MCM3, MCM7, MDM2,
ME3, MED1, MEF2C, MEGF10, MEGF9, MEIS2, MFAP3L, MFRP, MFSD2A, MFSD6, MICAL1, MID1IP1, MIGA1, MILR1, MIR100HG, MIR9-2HG, MLC1, MLPH, MMP10, MMP13, MMP16, MMP3, MORC4, MORN4, MOV10L1,
MPHOSPH10, MPP7, MPZL2, MRPL15, MRPL47, MRPS31, MSI2, MSX2, MTCL1, MTHFD1, MTHFD1L, MTHFD2, MTMR10, MTMR7, MTSS1, MTUS1, MYBBP1A, MYCL, MYCLP1, MYL9, MYLK, MZT1, NAA15, NAF1, NAP1L1,
NAP1L2, NAPB, NAV2, NBEA, NBEAL2, NCALD, NCAM1, NCEH1, NDN, NDST3, NDUFA10, NDUFAF4, NEBL, NECAB2, NECTIN3, NEDD9, NEFM, NEK1, NEMF, NES, NETO2, NFIB, NGEF, NHLRC1, NID1,
NIF3L1, NIN, NINJ2, NKAIN2, NKX2-5, NLRX1, NME5, NMNAT2, NNAT, NOD1, NOL3, NOLC1, NOP56, NOP58, NOS3, NOTCH1, NPAS2, NPAS3, NPL, NPTX1, NR2C1, NR2F1, NR2F2, NRARP, NRCAM,
NRP2, NRXN2, NSD2, NTN4, NTNG1, NUAK1, NUAK2, NUCLEOLIN, NUDT6, NUP210, NUPR1, NXPH3, ODAD4, ODC1, OLFM1, OOEP, OPHN1, OPRK1, OSBPL3, OSBPL6, OSGIN1, OTUD1, OTUD6B, OTUD7A, OTX1,
OXCT1, OXR1, P2RX7, P2RY2, P3H2, PA2G4, PADI2, PANTR1, PANX2, PAQR3, PAQR9, PARM1, PARVB, PATZ1, PAX3, PAX6, PCDH18, PCGF5, PCMTD1, PCNX4, PCOLCE2, PCSK4, PCSK9, PDE1A, PDE1B,
PDE3B, PDGFB, PDGFC, PDGFD, PDGFRL, PDHB, PDK4, PDLIM5, PDPN, PDRG1, PDX1, PDZRN3, PEA15, PEG10, PER2, PERP, PFN2, PFN4, PGF, PHGDH, PHLDA1, PHLDA3, PI15, PIANP, PID1,
PIGF, PITPNM3, PKP1, PKP2, PLA2G2E, PLA2G7, PLAAT1, PLCB4, PLCH1, PLCL2, PLCXD2, PLEK2, PLEKHA7, PLIN2, PLOD2, PLPP7, PLS1, PLVAP, PLXNA2, PML, PNCK, PNKD, PODXL, POLE3, POLR1F,
POP1, PORCN, POU3F3, PPA1, PPARGC1A, PPCDC, PPFIBP2, PPID, PPL, PPP1R14C, PPP1R1A, PPP1R3D, PPP1R9A, PRDM1, PRDM16, PRDM8, PRDX6, PRELID2, PRELID3A, PRELP, PREX2, PRICKLE2, PRKAA2, PRKAR1B, PRKG2,
PROCA1, PRODH, PRPH, PRR15, PRSS12, PRUNE2, PRXL2A, PSRC1, PTCHD4, PTGDS, PTGER4, PTGS1, PTGS2, PTK2B, PTPN4, PTPRB, PTPRK, PTPRN, PTPRN2, PTTG1IP2, PUS7, PVT1, PXDC1, QKI, RAB27B,
RAB37, RAB6B, RAB7B, RABGGTB, RAI14, RALGPS2, RAMP2, RAP1GAP2, RAPH1, RARRES1, RARS1, RASA1, RASGRF1, RASSF4, RASSF5, RBIS, RBM24, RCAN2, RCBTB2, RCC1, REEP2, REM2, RENBP, REPIN1, RERG,
RFX3, RGL1, RGS16, RGS2, RGS20, RGS3, RHBDL3, RHPN2, RHPN2P1, RIMS2, RIN1, RIOK3, RIPOR2, RIPPLY3, RND1, RNF113A, RNF144B, RNF182, RNF227, RNF32, RORC, RPF2, RPL14, RPL23, RPL3,
RPL37, RPL7L1, RPRM, RPS25, RPS6KA6, RPTOR, RRAGD, RRM2B, RRP1B, RRS1, RSPH1, RTN2, RTN4, SALL1, SALL3, SAP30, SC5D, SCARA3, SCARA5, SCHIP1, SCN5A, SCRN1, SCUBE3, SDR42E1, SEC22C,
SEMA3A, SEMA5A, SEMA5B, SEPTIN10, SEPTIN4, SERPINB8, SERPINE1, SERPINF1, SERPING1, SETD6, SFRP1, SGCD, SGF29, SGK3, SH3BGR, SH3BGRL2, SH3RF3, SHC3, SHC4, SHE, SHH, SHISAL2B, SHOX2, SHROOM2, SHROOM3,
SIAH2, SIK1, SINHCAF, SIPA1L1, SIX4, SLC14A1, SLC16A14, SLC16A3, SLC19A1, SLC1A5, SLC20A2, SLC22A23, SLC24A3, SLC25A12, SLC25A23, SLC25A25, SLC25A29, SLC25A33, SLC25A45, SLC27A1, SLC29A2, SLC2A10, SLC2A14, SLC2A3, SLC2A4,
SLC2A6, SLC35E4, SLC38A1, SLC39A10, SLC41A2, SLC43A1, SLC4A4, SLC6A15, SLC6A6, SLC7A1, SLC7A3, SLC7A4, SLC7A7, SLC9A2, SLC9A7, SLC9A9, SLCO1A2, SLCO3A1, SLCO5A1, SMAGP, SMC2, SMPDL3A, SMPDL3B, SNAP91, SNCA,
SNHG10, SNHG5, SNHG6, SNHG7, SNHG8, SNRPN, SNURF, SNX6, SOD3, SORBS2, SORL1, SORT1, SOS2, SOWAHC, SOX11, SOX2, SOX21, SOX6, SP6, SP8, SPATS1, SPATS2L, SPINT2, SPMIP7, SPNS2,
SPOCK2, SPP1, SPRED1, SPRR1A, SPRR1B, SPRY4, SPSB4, SPTBN2, SRRM4, SSPN, ST3GAL1, ST8SIA2, ST8SIA4, STAC, STARD5, STC2, STEAP1, STEAP1B, STK17B, STK25, STK32B, STMN2, STOM, STON1, STON1-GTF2A1L,
STON2, STOX2, STX1B, STXBP6, SUCLA2, SULT2B1, SUSD5, SUV39H2, SWAP70, SYN1, SYNCRIP, SYNDIG1, SYNE2, SYNGR1, SYNJ2, SYT11, SYT12, SYT3, SYTL2, TAC1, TACSTD2, TAF1D, TAGLN, TAGLN3, TARS1,
TBC1D31, TBX20, TBX3, TCEA1, TCF7, TCHH, TEAD3, TENM3, TENM4, TET1, TEX9, TFAP2A, TFB2M, TFRC, TG, TGIF2, TGM4, THG1L, THSD4, TIMM9, TIMP1, TIPARP, TJP2, TLCD4, TLCD5,
TLN2, TLR1, TLR3, TM4SF1, TMA16, TMEFF2, TMEM121, TMEM144, TMEM151A, TMEM151B, TMEM171, TMEM185B, TMEM200A, TMEM223, TMEM238, TMEM243, TMEM25, TMEM38B, TMEM41A, TMEM45A, TMEM47, TMEM70, TMEM74, TMIE, TMOD2,
TNC, TNNT2, TOGARAM1, TOMM5, TOMT, TPD52L1, TPH2, TPM2, TPM3, TPPP3, TPSAB1, TPSB2, TPST2, TRABD2B, TRAM1L1, TRAV8-1, TRAV8-3, TRIM16, TRIM16L, TRIM2, TRIM37, TRIM9, TRPA1, TRPC1, TRUB1,
TSC22D1, TSPAN12, TSPAN15, TSPAN2, TSPAN33, TSPAN7, TSPOAP1, TSPYL5, TTC39B, TTC7A, TTYH1, TUBB2A, TUBB2B, TWIST2, TYW5, UAP1, UBQLN2, UBR2, UCK2, UGT8, UNC13B, UNC5B, UPP1, UQCR10, URAHP,
USP2, USP37, UTP4, VAV3, VCAM1, VCAN, VCPKMT, VDR, VIT, VLDLR, VMA22, WDR12, WDR43, WDR46, WDR70, WFDC2, WNT4, WNT5B, WNT7A, WSCD2, WWC1, WWP1, WWTR1, XK, XTBD1,
XYLB, YAE1, YARS1, YIPF4, ZBTB18, ZBTB20, ZBTB7C, ZBTB8B, ZCCHC12, ZCCHC18, ZDHHC14, ZDHHC2, ZDHHC3, ZEB2, ZFHX4, ZFP91, ZFPM2, ZHX2, ZIC5, ZKSCAN1, ZNF205, ZNF213, ZNF22, ZNF235, ZNF286A,
ZNF286B, ZNF287, ZNF35, ZNF365, ZNF462, ZNF697, ZSWIM6

Study: GSE38001
